Organism: Mus musculus
Source: Enrichr library RNAseq Automatic GEO Signatures Mouse
Set type: genes differentially expressed between conditions of a GEO RNA-seq study

Up-regulated or higher (250):
Tyms, Cdca2, Hmmr, Idh2, Tcf12, Gm10259, Notch2, Usp1, Spag5, Stab1, Tipin, Mad2l1, Top2a, Lig1, Thoc6, Mcm4, Orc1, Sh2d3c, Dna2, Pitrm1, Nmral1, Ncapg2, Chaf1b, Spc24, Fermt1,
Ulbp1, Mcm3, Mrps15, Fen1, Cbx1, Jpt2, Taf15, Brca1, Hvcn1, Tmpo, Ipo5, Prim2, Mtfr2, Cep83, Nup160, Nucks1, Chek1, Ube2c, Ttf2, Cenpw, Dnajc9, Esco2, Suv39h2, Tln2, Col23a1,
Ncapd2, Mybl2, Tsc22d2, Ccna2, Kcnk2, Pds5b, Pola2, Wdr62, Timeless, Tubb5, Rrm2, Ercc6l, Pbk, Birc5, Prrx1, BC055324, Rrm1, Espl1, Klhdc4, Cdc45, Umps, F13a1, E2f8, Supt16, Lrrc1,
Rad51, Khdrbs3, Cdc7, Aaas, Rbl1, Ttk, Nudcd1, Isyna1, Dnajc21, Tmtc2, Kif11, Samhd1, Kif20a, Atp11c, Fanci, Nuf2, Fam111a, Cenpe, Cenpn, Brinp1, Ticrr, Dpysl5, Csrp1, Stil, Mrpl13,
Cdca8, Neil3, Atad5, Pla2r1, Gm3252, Saxo6, Incenp, Gtpbp4, Dtymk, Foxm1, Kif2c, Crabp2, Asf1b, Itga2, Cdca3, Cenpu, Rfc1, Ovol1, Smc4, Nup205, Ankle1, Xntrpc, Anp32a, Mical1, Pola1,
Spidr, Rad54b, Kif15, Kif18a, Ndc80, Gm3558, Gm3629, Gm12696, Kif4, Tamm41, Hirip3, Serpini1, Dmd, Nusap1, Cenph, Klf6, Depdc1b, E2f7, Ska3, Pls3, Ier5l, Luzp1, Mcm5, Aunip, Shmt1,
Prpf31, Cenps, Cenpk, Tk1, Igsf10, Arhgef19, Shcbp1, Dcn, Ddx39a, Cenpa, Gm3411, Hnrnpm, Cntrob, Nuak1, Smoc2, Pimreg, Nasp, Bard1, Ipo9, Nhlh2, Pttg1, Ccnb1, Serpinb8, Cdt1, Myo1b,
Plod2, Anln, Tspan11, Dab1, Dab2, Haus5, Lrr1, Fndc3c1, Clspn, Mastl, Pclaf, Bub1, Otor, Nrp1, Mbnl3, Fmnl2, Prim1, Zwilch, Pcna, Kif22, Lpar4, Neurod1, Pcdh19, Cit, Kntc1,
Jun, Fsbp, Haus6, Slc9a5, Cdkn3, Knl1, Mms22l, Tpx2, Mis18bp1, Pold1, Kif23, Zbtb35, Kif14, Hells, Bcl11b, Cdh24, Esrrg, Spry1, Cenpi, Tcf19, Xpo1, Cks2, Ect2, Iqgap3, Exo1,
Myh10, Diaph3, Col3a1, Arhgap42, Gpatch4, Knstrn, Mcm10, Syt9, Rnft2, Spc25, Cep192, Fxyd6, Pkmyt1, Atad2, Nsl1, Gins1, Cenpf, Cdca7, Ap3b1, Nsd2, Cip2a, Gli3, Atf7ip2, Ccnb2, Id2

Down-regulated or lower (250):
Plpp7, Rapgefl1, Exph5, Rab3a, Irx2, Rlig1, Sema6b, Cxxc4, Chl1, Ank1, Lrp11, Orai2, Acbd7, Tmem117, Triobp, Skor2, RP24-160I20.1, Susd2, Gbx2, Chst9, Pacsin1, Unc80, Kcp, Sirt2, Cfap69,
Prr15, Ctxnd2, Slc17a8, Aox1, Cfap77, Lrrc18, Dnah9, Gpd1l, Dlx3, Scube2, Tmem198, Lrrc27, Pcdh20, St8sia2, Bace1, Borcs5, Ubxn10, Acp3, Pcsk6, Timm29, Cd164l2, Slc17a2, Frat1, Ppp1r13b, Chrnb2,
Gpr152, Sema6d, Scnn1b, Cfap418, Ephx1, Pkig, Ccdc68, Ecrg4, Nipal2, Scg3, Drc7, Cfap206, Camk2n1, Pyroxd2, Fa2h, Zbtb47, Fer1l6, Bpifb5, Sri, Dkk3, Nme5, Paqr8, Hs3st2, Osbpl3, Fibin,
Aebp1, C9orf72, Adcy8, Rtn2, Cyb5r2, Agbl4, Bsn, Fscn2, Ly75, Fndc7, Slc1a3, Ninj1, Entpd4b, Scn3b, Pvalb, Sparcl1, Gipc3, Cabp2, Rab3ip, Smtnl2, Trim2, Dhrs3, Nipal1, Chrna1, Spmip6,
Cdkn2d, Dcdc2b, Pla2g7, Tomt, Muc15, Dclk3, Hcfc1r1, Nppa, Manba, Itgb3, Tmem179, RP23-328F3.4, Cyp1a2, Pcsk5, Gm30191, Cxcl14, Gal3st1, Ucma, BC048546, Ube2ql1, 9330159F19Rik, Slc7a4, Twf2, Mkrn2os, Marchf4,
Cox19, Chgb, Shisa4, Chadl, Svip, Fam81b, Cfap107, Smpx, Cep41, Adgrd1, Plpp1, Ipo13, Atp10d, Cpeb3, Tmcc2, Gjb6, Art3, S100a1, Tesk2, Abhd17b, Ccdc33, Tinag, Lrrc30, Plcxd2, Prss50,
Hepacam, Ptpn22, Stom, Cbx6, Rbfox3, Gucy2d, Pik3c2g, Entpd4, Cpt1a, Trim9, Tmem191, Myo15b, Dzank1, St3gal5, Cfap126, Clrn1, Aacs, Hsd17b14, Pdk4, Myt1l, Gramd1c, Acp7, Lrrc46, Dync2i2, Irak2,
Gdap1, Entpd1, Cspg5, Apoa4, Matn4, Bricd5, Abi3bp, Slc4a4, Cited1, Adcy9, Cyb561d2, Kcnma1, Sv2a, Dner, Capsl, Scd4, Nos1, Espn, S100a13, Cdh18, Tmem130, Dnajc5b, Cfap90, Creg1, Sox1,
Ocm, Kcnb1, Mia, Foxj1, Slc5a3, Nrxn3, Cadm4, Cst3, Pabir2, Twf1, Pgm2l1, Slc1a5, B3galt9, Tef, Trnp1, Fndc5, Ankrd66, Tex26, Spp1, Sgpp1, Akap14, Tmem200a, Scg5, Ak1, Paqr9, Cpxm2,
Usp2, Elmod1, Zfp385a, Fbxl14, Dynlrb2, Pacrg, Nlrp10, Rspo3, Clec4f, Gm2a, Tmie, Ccdc60, Gabrb3, Fech, Chd5, Aplp1, Id4, Slc16a9, Syt6, Tmem41a, Kif27, 2510039O18Rik, Gstm7, Nhsl3

Gene list: Gene Developing Murine Utricle GSE72293 1
Study: GSE72293
